LJP009 HT29 24H-PF-3758309-0.37
Homo sapiens, Enrichr library LINCS L1000 Chem Pert

Set type: genes differentially expressed after treatment with a drug or compound
Resource: https://clue.io/

Up-regulated or higher (69):
ANXA4, PEG10, CEMIP2, H4C8, LAMC2, RFX5, IFI6, TCTA, PI3, SEMA3B, STXBP2, IDS, H2BC5, CCN2, CRIP1, SAT1, SPATA20, ORMDL2, YPEL5, STK26, GPRC5A, H1-2, CD47, ANKRD10, DUSP1,
WDTC1, ISG15, CD55, H2AC6, SH3GLB1, QPCT, ISG20, SGCE, WDR45, EZR, CCL20, CTSA, TP53I3, FOLR1, CYFIP2, HACD1, TM4SF1, OPTN, MINDY1, TPD52, BIRC3, LAMA3, MT1X, H2BC12, SPAG9,
EPB41L2, GSTM3, MVP, MICAL1, ACBD3, DNAJB2, LRP10, ATP6V1D, MALT1, TPP1, MAPKAPK3, H2BC12L, PDZK1IP1, PNKP, BEX1, SDC4, SERPINB1, KRT18, RRAD

Down-regulated or lower (112):
FST FCER1A DHFR EREG PCLAF RRM1 POLE2 CENPU YKT6 CCNB2 CIT IER3 FANCI RHOBTB3 MCM5 DTL DPT BIRC5 LYZ TNC MPZL2 HMG20B MCM2 GTPBP8 AZGP1
LMNB2 OIP5 UBE2C SPC25 FOXM1 PRIM1 MCM10 TK1 GTSE1 ASNS KIF15 RTN1 RFC2 PSRC1 PRC1 LMNB1 SCGB2A2 STMN1 DNAJC9 MCM4 UBE2S LTF TMPO TACC3 SPARC
CCNF AK4 CKS1B CFH FEN1 PARP2 LIG1 HMGB2 CDC45 PCNA SUV39H1 DLK1 HAT1 GUCY1A1 PLK1 CDCA4 DLGAP5 GRWD1 PLEKHJ1 SPARCL1 CCNA2 H4C3 PTPRN2 ATP11B SYNCRIP
AUTS2 H2AX CENPF CD14 SSRP1 LMO4 MCM6 PTGS1 C1R TNFAIP6 IL1RN NCAPG2 GCA TACSTD2 TCN1 FCN1 ASF1B CXCL12 KIF20A PHGDH CDK1 ASPM TOP2A TYMS NR2F1
CENPN PCSK1 MEX3D CLC C7 NIBAN1 LBR PAICS GINS2 CDC25A MMP9 CHEK1
